Characterising Translational Schizophrenia-Associated Mir-1271-5P GSE148827 2
Homo sapiens, Enrichr library RNAseq Automatic GEO Signatures Human

Study: GSE148827
Set type: genes differentially expressed between conditions of a GEO RNA-seq study

Up-regulated or higher (250):
ABCG1, ACAP3, ADAMTS16, ADAT3, AGPAT3, AJM1, AL589743.1, ALKBH4, AMDHD1, AMH, ANKRD9, ANTKMT, AP2A1, ARHGAP33, ASF1B, ATP11A, ATP13A2, AURKAIP1, B3GAT3, BCL7A, BICDL1, BICRA, C19orf81, C1orf35, C2CD4C,
C8orf82, CAMK2N2, CAPN15, CBARP, CCDC74A, CCDC74B, CCDC85B, CCDC85C, CDC25B, CDC34, CDC42EP4, CDCA8, CEP250, CHAF1A, CHTF18, CLU, CNTNAP4, CPTP, CROCC, CTSA, CTU1, CTXN1, DCLK3, DEDD2, DENND4B,
DMWD, DNAJB1, DOT1L, DUSP8, EFNA3, ENTREP3, ERBB2, ERICH3, FASTK, FBF1, FBXL16, FBXL19, FBXO10, FBXO31, FOXO6, FSTL4, FUZ, GALNT6, GATA3, GJC2, GORASP1, GRK5, GTSE1, H1-10, H2AX,
HAND1, HAND2, HELZ2, HMX1, HNRNPUL2-BSCL2, HRK, HSPA1B, ICA1, IER2, IFNLR1, IQCN, IRF2BP1, IRF2BPL, JSRP1, JUN, JUND, KCNH2, KCNJ9, KDM6B, KIAA0319L, KIF1C, KIF26A, KLC2, KLHL29, KMT5C,
KRTAP5-2, LIMK1, LTBP3, MAP2K7, MAPRE3, MARCHF9, MAST2, MATCAP1, MAZ, MCAM, MCF2L, MED25, METRN, MEX3D, MIB2, MIER2, MRPS26, MXD3, MZF1, NAT14, NF2, NICOL1, OGDHL, OXLD1, PAF1,
PANX2, PASK, PBXIP1, PCSK1N, PELI3, PHF1, PHOX2A, PIAS4, PKD1P1, PLEKHO1, PLXNA1, PNMA8B, POMGNT2, PPP1R16A, PPP1R35, PPP1R37, PPP2R5B, PROB1, PROSER3, PRR7, PRRT2, PSD, RAB11FIP3, RAB11FIP4, RABL6,
RADIL, RAMP1, RAVER1, RCCD1, RECQL4, RELB, RELN, REPIN1, REX1BD, REXO1, REXO4, RIT2, RNF157, RP11-192H23.4, RP11-958N24.1, RP5-1022E24.6, RP5-1187M17.10, RPS6KL1, RUFY4, RXRA, SAFB, SAFB2, SAMD11, SAPCD2, SBK1,
SBNO2, SCAF1, SCAMP5, SCAND1, SCN5A, SCNN1D, SCRIB, SETD1B, SH2D3C, SHANK1, SHC2, SLC22A17, SLC6A12, SLIT1, SNRNP70, SPATA2L, SPC24, SPPL2B, SPTB, SQSTM1, SSBP4, STAG3, STK11, STMN4, SUGP2,
SULF2, SYNGR3, SYT9, TBC1D13, TBC1D17, TBX2, TESK1, TFEB, TG, THOP1, TLNRD1, TLX2, TLX3, TMEM160, TMEM259, TMEM59L, TMUB1, TNFRSF12A, TNRC18, TPGS1, TRAF3, TSPAN7, UBALD2, ULK1, UNC5A,
UNKL, USF2, USP21, VWA5B2, WDR62, WDTC1, YPEL3, YPEL4, ZBTB4, ZC3H4, ZFHX2, ZFP41, ZNF219, ZNF316, ZNF444, ZNF503, ZNF579, ZNF580, ZNF747, ZNF764, ZNF771, ZNF775, ZNF865, ZNHIT2, ZSCAN18

Down-regulated or lower (250):
AAGAB, AASDHPPT, ABCC4, ABTB3, ACER3, ACTR6, ADAMTS9, ADK, ADSS2, AGPAT5, AHNAK, AK3, ANKIB1, AP3M1, AP3S1, ARF4, ARL6IP1, ARMC10, ARPC5, ARPP19, AS3MT, ATP13A3, ATP1B3, ATP5F1C, ATP5MK,
ATP6AP2, ATP7A, AZIN1, BMPR1A, BTBD3, BTF3L4, BZW1, C18orf32, C1orf21, C5orf22, CALM2, CAMK2N1, CAMK4, CAP1, CBX5, CCDC90B, CCNG1, CCNG2, CCZ1, CD164, CD24, CDC27, CDC42SE2, CDH11, CDK2AP1,
CEP15, CERS6, CFL2, CHMP2B, CHRFAM7A, CLMP, CLN5, COPB1, COX7A2L, CPNE3, CREB3L2, CRIPT, CRISPLD1, CRLS1, CYRIB, DCX, DDAH1, DEGS1, DENND10, DENND6A, DENR, DERL2, DKK2, DPY19L3, DPYD,
DPYSL3, DSTN, DTWD1, EIF4EBP2, ELK3, ESRRG, FAABTP, FAM117B, FASTKD2, FBXO11, FEM1B, FHL1, FRMD6, FSTL1, GAREM1, GCH1, GDI2, GINM1, GJA1, GNA13, GNAI3, GNAQ, GNB4, GNE, GNG11,
GNG12, GNG5, GNPTAB, GTF2H2, HBP1, HDHD2, HMGCS1, HSBP1, IL17RD, INA, INPP5F, INSIG2, ITGB1, IVNS1ABP, KCTD12, KDELR2, KIAA0408, KLF7, KLHL7, LAMC1, LAMTOR3, LAPTM4A, LEPROTL1, LGALS3, LGR5,
LHFPL2, LIMS1, LMBRD1, LSM5, MARCHF6, MBOAT2, MCCC2, MED14, METTL9, MFAP3, MFSD1, MMGT1, MORF4L1, MORF4L2, MRPL1, MSANTD3-TMEFF1, MYL12A, NAA50, NANOS1, NCKAP1, NCOA4, NETO2, NIPA1, NRAS, NUDT21,
NUDT3, NUP43, NUS1, OCIAD1, ORC4, PAFAH1B2, PAIP1, PAK2, PDGFRA, PFDN4, PGAP1, PIGN, PLPP3, POLE3, PPP1CC, PPP2R5E, PPP3R1, PPP6C, PREPL, PTEN, PTGES3, PTP4A1, PTP4A2, RAB10, RAB11A,
RAB3C, RAC1, RAD17, RAD23B, RAP1B, RAP1GDS1, RBBP9, RBIS, RDH10, RDH11, RHOQ, RIOK3, RNASEH2B, RND3, RNF139, RNF152, RP11-345J4.5, RPL7L1, RTN4, RWDD4, SBDS, SCD, SDCBP, SELENOI, SEPTIN11,
SFT2D2, SIKE1, SINHCAF, SLC35A1, SLC35A5, SLC38A2, SLC39A10, SLC44A1, SMN2, SNRPE, SNX14, SNX7, SPAST, SPIN1, ST6GALNAC3, ST8SIA3, SYPL1, TAF13, TCF4, TEX10, TGFBR1, TIPRL, TM9SF2, TMBIM6, TMCO1,
TMED10, TMEM181, TMEM33, TMSB4X, TMTC2, TNR, TOMM20, TOMM70, TP53INP1, TRIM13, TSN, TSPAN6, UBE2G1, UBE2N, UBXN2B, UHMK1, VAMP3, VCAN, WSB1, XPO1, YWHAG, YWHAZ, ZDHHC17, ZFAND5, ZNF697
